Increased/decreased resistance to virus in Vero-E6|VERO C1008, Virus: SARS-CoV-2 (Severe acute respiratory syndrome coronavirus 2) 0.02 MOI
Chlorocebus sabaeus, BioGRID ORCS

Genes with a significant positive score are enriched in a population exposed to the virus suggesting KO of the gene results in increased survival and the gene normally play a pro-viral role|Genes with a significant negative score are depleted in a population exposed to the virus suggesting KO of the gene results in decreased survival and the gene normally play an anti-viral role

Cells: Vero-E6|VERO C1008 (African green monkey kidney cell line)
Setup: Virus Exposure, 72 Hours, Virus: SARS-CoV-2 (Severe acute respiratory syndrome coronavirus 2) 0.02 MOI
Phenotype: response to virus
Library: African green monkey CRISPRn  (CP0070) (CRISPRn, knockout, Cas9)
Format: Pool, positive and negative selection
Genes scored: 22182
Analysis: MaGeCK
Hit criterion: Score.2 (FDR) < 0.05 OR Score.4 (FDR) < 0.05
Study: Soriaga LB (2025), PMID 40372436

Hits (36):
- ACE2 (angiotensin converting enzyme 2): MAGeCK pos score 1.82e-13
- SMARCA4 (SWI/SNF related BAF chromatin remodeling complex subunit ATPase 4): MAGeCK pos score 6.24e-13
- CSNK2B (casein kinase 2 beta): MAGeCK pos score 3.1e-11
- ARID1A (AT-rich interaction domain 1A): MAGeCK pos score 3.29e-11
- UBE2M (ubiquitin conjugating enzyme E2 M): MAGeCK pos score 4.33e-10
- TRAF3 (TNF receptor associated factor 3): MAGeCK pos score 1.75e-09
- SMARCB1 (SWI/SNF related BAF chromatin remodeling complex subunit B1): MAGeCK pos score 3.07e-09
- SNX27 (sorting nexin 27): MAGeCK pos score 8.1e-09
- PHIP (PHIP subunit of CUL4-Ring ligase complex): MAGeCK pos score 1.32e-08
- DPF2 (double PHD fingers 2): MAGeCK pos score 3.96e-08
- DHX29 (DExH-box helicase 29): MAGeCK pos score 5.11e-07
- PCBD1 (pterin-4 alpha-carbinolamine dehydratase 1): MAGeCK pos score 5.4e-07
- EP300 (EP300 lysine acetyltransferase): MAGeCK pos score 6.39e-07
- HMGB1 (high mobility group box 1): MAGeCK pos score 6.68e-07
- RAD54L2 (RAD54 like 2): MAGeCK pos score 9.69e-07
- PPARG (peroxisome proliferator activated receptor gamma): MAGeCK pos score 1.16e-06
- ACVR1B (activin A receptor type 1B): MAGeCK pos score 1.32e-06
- ASCC3 (activating signal cointegrator 1 complex subunit 3): MAGeCK pos score 1.48e-06
- TP53 (tumor protein p53): MAGeCK pos score 1.51e-06
- ATP6V1A (ATPase H+ transporting V1 subunit A): MAGeCK pos score 2.78e-06
- DDX3X (DEAD-box helicase 3 X-linked): MAGeCK pos score 4.09e-06
- UBXN7 (UBX domain protein 7): MAGeCK pos score 4.39e-06
- SOCS3 (suppressor of cytokine signaling 3): MAGeCK pos score 4.6e-06
- AHR (aryl hydrocarbon receptor): MAGeCK pos score 4.87e-06
- CUL3 (cullin 3): MAGeCK pos score 5.3e-06
- KDM6A (lysine demethylase 6A): MAGeCK pos score 8.52e-06
- TRMT10A (tRNA methyltransferase 10A): MAGeCK pos score 1.01e-05
- UBAP1 (ubiquitin associated protein 1): MAGeCK pos score 1.03e-05
- ATP6V1B2 (ATPase H+ transporting V1 subunit B2): MAGeCK pos score 1.34e-05
- TLK2 (tousled like kinase 2): MAGeCK pos score 0.817
- CABIN1 (calcineurin binding protein 1): MAGeCK pos score 1
- ADAM17 (ADAM metallopeptidase domain 17): MAGeCK pos score 1
- ATRX (ATRX chromatin remodeler): MAGeCK pos score 1
- PIAS1 (protein inhibitor of activated STAT 1): MAGeCK pos score 1
- H1-4 (H1.4 linker histone, cluster member): MAGeCK pos score 1
- SMARCA5 (SNF2 related chromatin remodeling ATPase 5): MAGeCK pos score 1
